# Genes Down-Regulated In CAG Length-Dependent Genes In 6 Mon Mouse Cortex PMID26900923

Organism: Homo sapiens
Source: Enrichr library HDSigDB Human 2021
Set type: gene signatures collected for Huntington's disease research
Resource: https://www.hdinhd.org/

Genes (898):
ABHD13, ABHD3, ABI2, ABI3BP, ABL2, ABR, ACAT2, ACP1, ACSL3, ACSL6, ACSS2, ACTR10, ACTR3B, ACVR1, ACVR1C, ADAM23, ADAM33, ADAMTS1, ADARB1, ADCY2, ADGRG6, ADGRL4, ADORA2A, AGFG2, AGMAT,
AHCYL1, AK8, AKAP11, ALDOC, ALOX12B, ALPK3, AMIGO1, ANGPTL2, ANKK1, ANKRD63, ANO3, ANP32B, AP1G2, AP1S1, APOLD1, APP, ARC, ARF3, ARG2, ARHGAP42, ARHGEF17, ARHGEF9, ARL5B, ARL6IP5, ARL8B,
ARMC1, ARPP19, ARPP21, ARR3, ARRDC3, ASPH, ASPNAT, ASTN2, ATF3, ATF4, ATF6, ATL2, ATP1A1, ATP1B1, ATP2A1, ATP2A2, ATP2B1, ATP2B2, ATP6V0E2, ATP6V1C1, ATP6V1G2, ATP8B2, ATXN7L3B, AVPI1, AZIN1,
B3GALT1, B3GNT2, BAALC, BACE2, BATF3, BCAT1, BDNF, BEND7, BHLHE40, BHLHE41, BLOC1S6, BNIP5, BRK1, BRWD1, BTBD8, BZW1, C1QTNF1, C2CD4C, CA10, CA12, CA2, CACNA2D3, CACNG3, CALM1, CALM2,
CALM3, CALU, CAMK2A, CAMK2B, CAMK2N1, CAMK4, CAMKK2, CAMTA1, CAP1, CAP2, CARTPT, CBFA2T2, CCDC127, CCDC134, CCDC3, CCN2, CCN4, CCNG1, CCP110, CD4, CD6, CD81, CDC42EP3, CDC42SE2, CDK17,
CDK19, CDK5R1, CDK7, CDKN1A, CDS1, CEP76, CFAP20DC, CFAP92, CGA, CHD4, CHGA, CHGB, CHN1, CHRM3, CHRM4, CHRNA10, CHRNB1, CHST1, CHST11, CHST4, CIART, CINP, CLCN1, CLDN12, CLIC3,
CLN8, CLPTM1L, CLTC, CLU, CNKSR2, CNOT6L, CNST, CNTNAP3, CNTNAP3B, CNTNAP3C, CNTNAP4, COL20A1, COPS7B, COQ10B, CORO2B, CPLX1, CPLX2, CPLX3, CPNE5, CPNE9, CRABP2, CRACDL, CRHBP, CRIP2, CRISPLD2,
CSH1, CSH2, CSHL1, CSNK1G3, CSRNP1, CTDSPL2, CTPS1, CTXN1, CUL3, CUX1, CX3CL1, CYB5B, CYB5R4, CYP51A1, DAB1, DAGLB, DCAF10, DCLK1, DDIT3, DDIT4L, DDX19A, DDX19B, DEK, DENND5B, DESI1,
DGAT2L6, DGKB, DGKZ, DHCR24, DHCR7, DIAPH2, DIO2, DIRAS2, DKKL1, DLGAP1, DNAJC2, DNAJC21, DNAJC5, DPP10, DPY19L1, DRC3, DRD1, DRD2, DUSP1, DUSP14, DUSP18, DUSP5, DUSP6, DUSP7, DYNLL1,
EFHD2, EGR1, EGR2, EGR3, EIF4E2, ELMO2, ELOVL4, EMC4, EMC7, ENC1, ENDOU, ENO2, EPB41L5, EPHX1, ERBIN, ERC2, ERLIN1, ESRRG, ETF1, ETNK2, ETV3, FA2H, FADS1, FAM13C, FAM168B,
FAM171B, FAM43A, FAM81A, FARP1, FARP2, FAT3, FBXO33, FBXO45, FBXW7, FDFT1, FERMT2, FGF12, FGF3, FGF9, FHIP1B, FILIP1L, FMN1, FNIP1, FOLR1, FOS, FOSL2, FOXRED2, FRAT1, FRAT2, FST,
FZD10-AS1, FZD3, GABBR1, GABRA1, GABRA4, GABRB2, GABRD, GAD1, GADD45B, GALNTL6, GAS2L2, GCNT4, GDAP2, GDPD5, GFRA2, GGNBP2, GH1, GH2, GHITM, GIMAP6, GJD2, GLRB, GLRX2, GLUL, GNAO1,
GNB5, GOLT1A, GPD1, GPR137C, GPR153, GPR158, GPR6, GPR83, GRB2, GRIA4, GRM2, GRM3, GRM4, GRM8, GSG1L, GSK3B, GSTM1, GSTM2, GSTM3, GSTM5, GUCY1A1, GUCY1B1, GUCY2GP, GZF1, HABP4,
HAPLN1, HAPLN4, HECW2, HEY1, HHATL, HIGD1A, HIPK3, HIPK4, HJV, HLF, HMGB3, HMGCR, HNRNPA1, HNRNPA1L2, HNRNPA1L3, HNRNPD, HPCA, HRAS, HRC, HRH3, HSD17B7, HSP90AA1, HSP90AA4P, HSP90AB1, HSP90AB3P,
HSP90B1, HSP90B2P, HSPA14, HTR1B, HTR2A, HTR4, HTT, IER3, IGSF9B, IL33, IMPG1, INA, INAFM2, INF2, INHBA, INKA2, INPP5J, INSIG1, INSYN2A, IPCEF1, ITFG1, ITPKA, JAKMIP2, JOSD1, JSRP1,
KALRN, KCNA1, KCNAB1, KCNAB3, KCNB1, KCNB2, KCNC1, KCNC3, KCND2, KCNE2, KCNE4, KCNH1, KCNH4, KCNH5, KCNH7, KCNIP1, KCNIP2, KCNIP3, KCNJ10, KCNJ13, KCNJ9, KCNMA1, KCNQ5, KCTD1, KCTD16,
KCTD6, KDM7A, KIAA0513, KIAA1217, KIAA1549L, KLF10, KPNA3, KPNB1, KRAS, KRT9, LAMP5, LARGE1, LARP4, LCN2, LDHB, LEMD1, LEPROTL1, LGI2, LGI4, LGR6, LINGO1, LINGO3, LPGAT1, LRATD1, LRP12,
LRRC10B, LRRC32, LRRC34, LRRC59, LRTM2, LSM12, LSP1, LYNX1, LYNX1-SLURP2, LYZL4, MACO1, MAFF, MAL, MAN1A2, MAP3K14, MAP6D1, MAPK1, MAPK10, MAPK12, MAPK4, MAPK6, MAPK8, MAPK9, MAS1, MAT2B,
MCHR1, MDFIC2, MDH1, MED14, MEDAG, MEGF11, MEST, METRNL, MFAP1, MFAP3L, MGAT3, MICOS10-NBL1, MIEF1, MLF2, MMP17, MMP23B, MOBP, MPP3, MRPL19, MSANTD1, MSLNL, MSMO1, MTPN, MTUS2, MVD,
MXD1, MXRA7, MYBPC3, MYH7, MYL4, MYLK3, MYO5C, NAA30, NAF1, NAP1L1, NAPA, NBL1, NCAN, NCKAP1, NDRG3, NDRG4, NECAB2, NECAB3, NEFH, NEFM, NELL1, NETO2, NEU2, NEXN, NFE2L1,
NFIL3, NGEF, NKIRAS1, NLK, NOL10, NOL8, NOP58, NPTN, NPTX2, NPY, NR4A2, NRCAM, NRG3, NRIP3, NRN1, NRN1L, NRXN3, NSDHL, NSG1, NT5DC3, NTM, NUDT3, NUFIP1, NUP50, NUPR1,
NXF2, NXF2B, OBSCN, ODC1, ODF4, OLFM1, OPCML, OPRD1, OR4D1, ORC2, OSBP, OSBPL8, OTOF, OTOP2, OTUD3, PACSIN1, PACSIN2, PAK1, PAK5, PANK3, PARPBP, PCBP3, PCDHAC1, PCDHGC5, PCP4,
PCP4L1, PCSK2, PDE10A, PDE1B, PDE4D, PDE5A, PDE7B, PDE8A, PDE8B, PDP1, PDPK1, PDPK2P, PDYN, PDZD8, PENK, PER1, PEX5L, PHTF2, PIANP, PIK3CA, PITPNA, PJA2, PKD2L1, PKN2, PKNOX2,
PLAUR, PLCB1, PLCB4, PLCXD2, PLEKHA2, PLEKHO1, PLEKHO2, PLK2, PLK5, PLP1, PLPP3, PMEPA1, PMP22, PNKD, POFUT4, POLN, PPARGC1A, PPIG, PPM1L, PPME1, PPP1CA, PPP1CB, PPP1R1A, PPP1R1B, PPP1R3C,
PPP2CA, PPP3CA, PPP3R1, PPP4R4, PRADC1, PRDM4, PRKAR1B, PRKCA, PRKCB, PRKCE, PRMT8, PROCA1, PRRT2, PRSS22, PRSS23, PSIP1, PSME3, PTCD1, PTCH1, PTCH2, PTGFRN, PTGS2, PTMS, PTN, PTPN7,
PTPRVP, QDPR, QKI, R3HDM1, RAB10, RAB1A, RAB3B, RAB3C, RAB6B, RANBP2, RANBP6, RAP1GDS1, RASD2, RASGRF2, RASGRP1, RASGRP2, RASL11B, RASSF3, RBBP7, RBFOX1, RBFOX3, RBM20, RCAN2, REEP1, RELN,
RFLNB, RFX7, RGS2, RGS20, RGS4, RGS7, RGS7BP, RGS8, RGS9, RHOBTB2, RIF1, RMND5A, RNF115, RNF139, RNF185, RORB, RPRD1B, RRAGD, RSPO1, RTN3, RTN4, RTN4R, RYR1, S100PBP, SALL2,
SAMD8, SBK3, SBNO1, SC5D, SCAMP1, SCAMP5, SCARA5, SCD, SCG2, SCN1A, SCN1B, SCN4B, SCUBE1, SDCBP2, SDF4, SEC14L1, SEC61A1, SELENOI, SEMA4A, SEMA7A, SENP2, SEPTIN5, SEPTIN7, SERPINA3, SERPINI1,
SERTAD1, SESN2, SGTB, SH3BGRL2, SH3RF2, SHISA4, SHROOM2, SIAH2, SIK1, SIN3A, SIPA1L1, SKIL, SLC16A1, SLC1A2, SLC23A2, SLC23A3, SLC24A2, SLC24A3, SLC25A25, SLC25A41, SLC28A1, SLC35C1, SLC35E1, SLC35E2A, SLC35E2B,
SLC39A10, SLC39A14, SLC4A11, SLC4A4, SLC4A5, SLC6A17, SLC6A3, SLCO1C1, SLMAP, SLU7, SMAD7, SMARCD1, SMIM10L1, SMIM41, SMYD2, SNAI3, SNAP25, SORBS2, SPARCL1, SPATS2, SPCS3, SPIRE1, SPO11, SPTY2D1, SQLE,
SRP19, SRXN1, SSC5D, SSTR2, ST3GAL5, ST6GALNAC3, STAC2, STARD10, STARD4, STARD8, STK32C, STK35, STX1B, STXBP1, STXBP6, SUSD2, SV2B, SYNGR1, SYNPO, SYNPR, SYT1, SYT11, SYT12, SYT2, SYTL1,
SYTL5, TAF1D, TAFA1, TAFA2, TAGLN2, TBC1D30, TBC1D8, TCAP, TCF19, TCF7, TESC, TFDP1, TFDP3, THEM6, TIMP3, TIPARP, TLCD4, TMEM121B, TMEM127, TMEM128, TMEM141, TMEM14A, TMEM184C, TMEM200B, TMEM210,
TMEM231, TMEM40, TMEM64, TMEM72, TMEM97, TMOD1, TMTC1, TNFRSF12A, TNFRSF25, TNKS2, TNNC1, TOGARAM1, TOMM20, TOMM70, TP53I11, TPM1, TPP2, TPPP, TREML1, TRIB1, TRIM37, TRIM44, TRIM54, TRIM59, TRMT9B,
TSNAX, TSPAN11, TSPAN2, TSPAN5, TSPAN7, TSPYL5, TTC19, TTC3, TTL, TTLL11, TTLL7, TTPAL, TTYH1, TUBA8, TYRO3, UBASH3B, UBE2F, UBE2G1, UBE2N, UBE2NL, UBR7, UBTF, UBXN2A, UCK2, UGCG,
UGT8, UNC13D, UPB1, URB2, USP2, USP42, USP46, UTP4, UTS2, UXS1, VAMP1, VAMP2, VDAC1, VGLL4, VHL, VIP, VMP1, VSIG2, VSNL1, WDR26, WFIKKN1, WFS1, WIF1, WNK4, WNT10B,
WWP1, YPEL2, YPEL5, YWHAH, YWHAZ, ZBTB1, ZBTB9, ZDHHC6, ZDHHC9, ZFYVE28, ZKSCAN1, ZMAT4, ZNF148, ZNF281, ZNF532, ZNF706, ZNF780A, ZNF780B, ZRANB1, ZRSR2, ZRSR2P1, ZSWIM5, ZSWIM6

Study: PMID:26900923
